Fluticasone
Homo sapiens, Harmonizome dataset DeepCoverMOA Drug Mechanisms of Action

Link: https://pubchem.ncbi.nlm.nih.gov/compound/5311101
Set type: drug perturbation
Association: gene-small molecule associations by differential expression of gene following small molecule perturbation
Measurement: protein expression by mass spectrometry

High expression (100):
- DNAH6 (dynein axonemal heavy chain 6)
- C4BPA (complement component 4 binding protein alpha)
- MT2A (metallothionein 2A)
- CYP24A1 (cytochrome P450 family 24 subfamily A member 1)
- ENO1 (enolase 1)
- NPHP3 (nephrocystin 3)
- MT1F (metallothionein 1F)
- MT1E (metallothionein 1E)
- CNEP1R1 (CTD nuclear envelope phosphatase 1 regulatory subunit 1)
- MT1X (metallothionein 1X)
- ICAM1 (intercellular adhesion molecule 1)
- IFFO2 (intermediate filament family orphan 2)
- PIP (prolactin induced protein)
- FSTL1 (follistatin like 1)
- GKAP1 (G kinase anchoring protein 1)
- DPH7 (diphthamide biosynthesis 7)
- MT1L (metallothionein 1L (pseudogene))
- CHDH (choline dehydrogenase)
- INPP5J (inositol polyphosphate-5-phosphatase J)
- PIP4P2 (phosphatidylinositol-4,5-bisphosphate 4-phosphatase 2)
- FAM135B (family with sequence similarity 135 member B)
- HYCC2 (hyccin PI4KA lipid kinase complex subunit 2)
- SH3TC2 (SH3 domain and tetratricopeptide repeats 2)
- IGFBP5 (insulin like growth factor binding protein 5)
- PRKCH (protein kinase C eta)
- CYP51A1 (cytochrome P450 family 51 subfamily A member 1)
- GNG5 (G protein subunit gamma 5)
- BEND7 (BEN domain containing 7)
- TNS4 (tensin 4)
- JMJD8 (jumonji domain containing 8)
- BCL3 (BCL3 transcription coactivator)
- PER1 (period circadian regulator 1)
- TIMM8B (translocase of inner mitochondrial membrane 8 homolog B)
- PUM2 (pumilio RNA binding family member 2)
- SP100 (SP100 nuclear body protein)
- M1AP (meiosis 1 associated protein)
- RPL26 (ribosomal protein L26)
- RNF13 (ring finger protein 13)
- AKAP12 (A-kinase anchoring protein 12)
- UBE2E2 (ubiquitin conjugating enzyme E2 E2)
- CCDC102A (coiled-coil domain containing 102A)
- SDR16C5 (short chain dehydrogenase/reductase family 16C member 5)
- C19orf47 (chromosome 19 open reading frame 47)
- RNF130 (ring finger protein 130)
- RASSF1 (Ras association domain family member 1)
- FHOD3 (formin homology 2 domain containing 3)
- LAGE3 (L antigen family member 3)
- NDUFAF6 (NADH:ubiquinone oxidoreductase complex assembly factor 6)
- MYORG (myogenesis regulating glycosidase)
- ARL6IP6 (ARF like GTPase 6 interacting protein 6)
- TTYH3 (tweety family member 3)
- SGMS2 (sphingomyelin synthase 2)
- FKBP5 (FKBP prolyl isomerase 5)
- WNT10B (Wnt family member 10B)
- PCSK9 (proprotein convertase subtilisin/kexin type 9)
- MPDZ (multiple PDZ domain crumbs cell polarity complex component)
- CNTROB (centrobin, centriole duplication and spindle assembly protein)
- COL5A1 (collagen type V alpha 1 chain)
- COBL (cordon-bleu WH2 repeat protein)
- FAM162A (family with sequence similarity 162 member A)
- BNIP2 (BCL2 interacting protein 2)
- RPUSD4 (RNA pseudouridine synthase D4)
- JPT1 (Jupiter microtubule associated homolog 1)
- HMGCR (3-hydroxy-3-methylglutaryl-CoA reductase)
- SLC31A1 (solute carrier family 31 member 1)
- DAD1 (defender against cell death 1)
- RAB3D (RAB3D, member RAS oncogene family)
- NOP10 (NOP10 ribonucleoprotein)
- SREBF1 (sterol regulatory element binding transcription factor 1)
- RTN4R (reticulon 4 receptor)
- CCDC138 (coiled-coil domain containing 138)
- CRY2 (cryptochrome circadian regulator 2)
- HBA1 (hemoglobin subunit alpha 1)
- TMEM222 (transmembrane protein 222)
- MRPS24 (mitochondrial ribosomal protein S24)
- DDX60L (DExD/H-box 60 like)
- BRF1 (BRF1 general transcription factor IIIB subunit)
- LYST (lysosomal trafficking regulator)
- E2F2 (E2F transcription factor 2)
- TMEM135 (transmembrane protein 135)
- PITPNC1 (phosphatidylinositol transfer protein cytoplasmic 1)
- APOE (apolipoprotein E)
- GDE1 (glycerophosphodiester phosphodiesterase 1)
- MYO9A (myosin IXA)
- PTP4A2 (protein tyrosine phosphatase 4A2)
- PPP2R3A (protein phosphatase 2 regulatory subunit B''alpha)
- GPRC5A (G protein-coupled receptor class C group 5 member A)
- MED26 (mediator complex subunit 26)
- RPL36AL (ribosomal protein L36a like)
- SIGMAR1 (sigma receptor chaperone 1)
- PSEN2 (presenilin 2)
- UROS (uroporphyrinogen III synthase)
- HIPK3 (homeodomain interacting protein kinase 3)
- TPCN1 (two pore segment channel 1)
- HMGCS1 (3-hydroxy-3-methylglutaryl-CoA synthase 1)
- AARS1 (alanyl-tRNA synthetase 1)
- SUMO1 (small ubiquitin like modifier 1)
- EHD2 (EH domain containing 2)
- KIAA0753 (KIAA0753)
- TAF8 (TATA-box binding protein associated factor 8)

Low expression (100):
- VAV1 (vav guanine nucleotide exchange factor 1)
- CCDC15 (coiled-coil domain containing 15)
- TTLL4 (tubulin tyrosine ligase like 4)
- TNIP2 (TNFAIP3 interacting protein 2)
- ACTBL2 (actin beta like 2)
- TRMT11 (tRNA methyltransferase 11)
- MARK4 (microtubule affinity regulating kinase 4)
- TNNI3 (troponin I3, cardiac type)
- PTPN21 (protein tyrosine phosphatase non-receptor type 21)
- GALNT14 (polypeptide N-acetylgalactosaminyltransferase 14)
- ATXN1L (ataxin 1 like)
- ITPKB (inositol-trisphosphate 3-kinase B)
- NUDT12 (nudix hydrolase 12)
- ELK1 (ETS transcription factor ELK1)
- NUDT14 (nudix hydrolase 14)
- ANKRD44 (ankyrin repeat domain 44)
- ITFG2 (integrin alpha FG-GAP repeat containing 2)
- ERCC6 (ERCC excision repair 6, chromatin remodeling factor)
- TMEM184B (transmembrane protein 184B)
- FAT2 (FAT atypical cadherin 2)
- CILK1 (ciliogenesis associated kinase 1)
- LZTR1 (leucine zipper like post translational regulator 1)
- ZBTB44 (zinc finger and BTB domain containing 44)
- CES2 (carboxylesterase 2)
- FBRSL1 (fibrosin like 1)
- NR3C1 (nuclear receptor subfamily 3 group C member 1)
- ZBTB49 (zinc finger and BTB domain containing 49)
- ZNF431 (zinc finger protein 431)
- ELK3 (ETS transcription factor ELK3)
- NPTN (neuroplastin)
- CHAC1 (ChaC glutathione specific gamma-glutamylcyclotransferase 1)
- MYRF (myelin regulatory factor)
- MSX1 (msh homeobox 1)
- OTUB2 (OTU deubiquitinase, ubiquitin aldehyde binding 2)
- PPP2R2D (protein phosphatase 2 regulatory subunit Bdelta)
- SMIM26 (small integral membrane protein 26)
- LDHD (lactate dehydrogenase D)
- CRPPA (CDP-L-ribitol pyrophosphorylase A)
- ZNF724 (zinc finger protein 724)
- AP4S1 (adaptor related protein complex 4 subunit sigma 1)
- CCM2 (CCM2 scaffold protein)
- TBC1D31 (TBC1 domain family member 31)
- PXN (paxillin)
- ENTPD7 (ectonucleoside triphosphate diphosphohydrolase 7)
- ZNF525 (zinc finger protein 525)
- SLC71A2 (solute carrier family 71 member 2)
- MAP2 (microtubule associated protein 2)
- TCOF1 (treacle ribosome biogenesis factor 1)
- XRCC5 (X-ray repair cross complementing 5)
- BICRAL (BICRA like chromatin remodeling complex associated protein)
- SKIL (SKI like proto-oncogene)
- ZNF286B (zinc finger protein 286B (pseudogene))
- DOLK (dolichol kinase)
- MOB3A (MOB kinase activator 3A)
- TRMT2B (tRNA methyltransferase 2B)
- FMNL1 (formin like 1)
- HGH1 (HGH1 cochaperone)
- COX16 (cytochrome c oxidase assembly factor COX16)
- PHLPP2 (PH domain and leucine rich repeat protein phosphatase 2)
- DOCK11 (dedicator of cytokinesis 11)
- TVP23C (trans-golgi network vesicle protein 23 homolog C)
- MIGA2 (mitoguardin 2)
- RNPEPL1 (arginyl aminopeptidase like 1)
- CLTA (clathrin light chain A)
- FSIP2 (fibrous sheath interacting protein 2)
- SLC38A12 (solute carrier family 38 member 12)
- GET1 (guided entry of tail-anchored proteins factor 1)
- RBAK (RB associated KRAB zinc finger)
- MTUS2 (microtubule associated scaffold protein 2)
- CCDC90B (coiled-coil domain containing 90B)
- NPHP1 (nephrocystin 1)
- VCF1 (VCP nuclear cofactor family member 1)
- ZNF483 (zinc finger protein 483)
- ENTREP3 (endosomal transmembrane epsin interactor 3)
- PIM3 (Pim-3 proto-oncogene, serine/threonine kinase)
- CASP10 (caspase 10)
- ZNF551 (zinc finger protein 551)
- REX1BD (required for excision 1-B domain containing)
- POLL (DNA polymerase lambda)
- DIPK1B (divergent protein kinase domain 1B)
- TAF10 (TATA-box binding protein associated factor 10)
- DPY30 (dpy-30 histone methyltransferase complex regulatory subunit)
- DCAF17 (DDB1 and CUL4 associated factor 17)
- R3HDM2 (R3H domain containing 2)
- MRPL50 (mitochondrial ribosomal protein L50)
- ZNF503 (zinc finger protein 503)
- KPTN (kaptin, actin binding protein)
- NKAPD1 (NKAP domain containing 1)
- SYNE1 (spectrin repeat containing nuclear envelope protein 1)
- CLASP2 (cytoplasmic linker associated protein 2)
- MARVELD3 (MARVEL domain containing 3)
- TRAK2 (trafficking kinesin protein 2)
- RPGRIP1L (RPGRIP1 like)
- ZWINT (ZW10 interacting kinetochore protein)
- LTAP1 (lipid transport auxiliary protein 1)
- RAB24 (RAB24, member RAS oncogene family)
- DTNB (dystrobrevin beta)
- SRRD (SRR1 domain containing)
- BHLHE40 (basic helix-loop-helix family member e40)
- ADAM19 (ADAM metallopeptidase domain 19)
